Organism: Homo sapiens
Source: Harmonizome dataset LINCS L1000 CMAP Signatures of Differentially Expressed Genes for Small Molecules
Set type: small molecule perturbation
Association: gene-small molecule associations by differential expression of gene following small molecule perturbation
Measurement: gene expression by L1000 assay

Increased expression (106):
1060P11.3, AQP1, AREG, ARMCX1, ATF3, BACH1, BLNK, BTG2, C3, CA2, CADM1, CALML3, CD36, CDKN1A, CES1, CFD, CHIC2, CLIC4, CLU, COL4A5, CPE, CRABP1, CX3CL1, CXCL10, CXCL2,
CXCL3, CXCL8, CYTIP, DNAJB9, DUSP5, EFNA1, EPAS1, EPB41L3, FGFR3, FXYD6, G0S2, GABARAPL1, GADD45A, GEM, GRB7, GULP1, H2AC6, HBB, HCP5, HERPUD1, ICAM1, IER3, IL6, ISG20, JCHAIN,
KHDC4, KLHL21, KLK10, KRT23, KRT6B, MAN1A1, MAP7, MARCKS, MMP9, NFIL3, NFKBIA, NFKBIE, NIBAN1, ORM1, PDE4B, PELI1, PFKFB3, PHLDA1, PMAIP1, PTHLH, PTN, RAP1GAP2, RAPGEF5, RBP4, RGCC,
RGS16, RGS2, RGS5, SAT1, SELENOP, SEMA4A, SEMA6A, SERPINA1, SERPING1, SFRP1, SIK1, SOD2, TBX3, TFPI, TFPI2, TMEM176B, TNFAIP3, TNFAIP6, TNFSF10, TNS1, TRPS1, TSC22D3, TXNIP, TXNL4B, UBE2G1,
VCAN, VTCN1, XBP1, ZFP36, ZNF331, ZNF586

Decreased expression (64):
- ALCAM (activated leukocyte cell adhesion molecule)
- ANXA6 (annexin A6)
- AP1S1 (adaptor related protein complex 1 subunit sigma 1)
- AP2B1 (adaptor related protein complex 2 subunit beta 1)
- ATP6V0E2 (ATPase H+ transporting V0 subunit e2)
- BAD (BCL2 associated agonist of cell death)
- BMERB1 (bMERB domain containing 1)
- CASP7 (caspase 7)
- CBR3 (carbonyl reductase 3)
- CCNA2 (cyclin A2)
- CCNF (cyclin F)
- CDH2 (cadherin 2)
- CENPA (centromere protein A)
- CEP55 (centrosomal protein 55)
- COL5A1 (collagen type V alpha 1 chain)
- CYP1B1 (cytochrome P450 family 1 subfamily B member 1)
- ECI2 (enoyl-CoA delta isomerase 2)
- EMP3 (epithelial membrane protein 3 (MAM blood group))
- ENO2 (enolase 2)
- ERBB2 (erb-b2 receptor tyrosine kinase 2)
- FCGBP (Fc gamma binding protein)
- FLRT2 (fibronectin leucine rich transmembrane protein 2)
- FXYD5 (FXYD domain containing ion transport regulator 5)
- GAS2L1 (growth arrest specific 2 like 1)
- HMG20B (high mobility group 20B)
- HMOX1 (heme oxygenase 1)
- HOXB7 (homeobox B7)
- HOXC6 (homeobox C6)
- HSPA8 (heat shock protein family A (Hsp70) member 8)
- IMPA2 (inositol monophosphatase 2)
- KIF20A (kinesin family member 20A)
- KIF23 (kinesin family member 23)
- LAMP1 (lysosome associated membrane protein 1)
- LMNB1 (lamin B1)
- NET1 (neuroepithelial cell transforming 1)
- NETO2 (neuropilin and tolloid like 2)
- NPC2 (NPC intracellular cholesterol transporter 2)
- NPTX2 (neuronal pentraxin 2)
- NR2F2 (nuclear receptor subfamily 2 group F member 2)
- PFKP (phosphofructokinase, platelet)
- PLAC8 (placenta associated 8)
- PLK1 (polo like kinase 1)
- PLS1 (plastin 1)
- PNMA1 (PNMA family member 1)
- POLG2 (DNA polymerase gamma 2, accessory subunit)
- POLR2I (RNA polymerase II subunit I)
- PRR7 (proline rich 7, synaptic)
- PSPH (phosphoserine phosphatase)
- PTDSS1 (phosphatidylserine synthase 1)
- RASA1 (RAS p21 protein activator 1)
- SCD (stearoyl-CoA desaturase)
- SHCBP1 (SHC binding and spindle associated 1)
- SLC26A2 (solute carrier family 26 member 2)
- SLC4A4 (solute carrier family 4 member 4)
- SORD (sorbitol dehydrogenase)
- SPA17 (sperm autoantigenic protein 17)
- SVIL (supervillin)
- TACC3 (transforming acidic coiled-coil containing protein 3)
- THYN1 (thymocyte nuclear protein 1)
- TLCD3A (TLC domain containing 3A)
- TOP2B (DNA topoisomerase II beta)
- TRAPPC3 (trafficking protein particle complex subunit 3)
- TRPM4 (transient receptor potential cation channel subfamily M member 4)
- TTC3 (tetratricopeptide repeat domain 3)

Set: BRD-M86331534_BJM-ctd2-9_SKLU1_6.0_h_10.0_um
